# BRD-K90408478

Organism: Homo sapiens
Source: Harmonizome dataset LINCS L1000 CMAP Chemical Perturbation Consensus Signatures
Set type: small molecule perturbation
Association: gene-small molecule associations by differential expression of gene following small molecule perturbation
Measurement: gene expression by L1000 assay

Increased expression (254):
GPR107, CHST4, UBE2Q1, UVRAG, DYRK1A, SEC16A, FOCAD, TRIM26, CELSR2, CSNK2A2, TSC1, SETD1B, WIPF2, HTATSF1, HCFC1, ATG13, LAMP3, ADAR, NR4A2, MAML1, PPP1R10, PLAA, MYCBP2, NCAPD2, TULP4,
CPSF4, PIK3R4, FCHSD2, INPP5B, ATF7IP, PARP1, BAG6, HUWE1, TDO2, SERPINB10, ZXDC, PZP, MAP3K5, FOSB, TCP11, PTPN6, HDAC6, VCP, PRCC, ZHX2, DERL1, POU2AF1, SELP, YLPM1, ANKRD12,
NUP133, KIFBP, PROS1, ATP1A1, SF3B2, SART1, SMC3, PABPC1, CHD4, KIF2C, SUPT5H, TROAP, ZBTB5, GDF3, CPSF6, CDK12, C2, MDC1, APOL6, CYP2E1, OSBP, GLG1, SF3A1, TXLNA, ILRUN,
SLC22A1, TRIM28, KDM2A, CYP1A2, GLDC, SAFB, RBM4B, ZNF24, ZNF318, GP1BA, DNAJC13, SCUBE3, PRRC2B, ZCWPW1, DTX4, ARHGAP1, SUSD6, QRICH1, SENP6, UBE4B, KMT2B, IL23A, MEPCE, PRDM10, SAP18,
SLC38A2, CFHR2, HSD17B3, RELA, ZNF574, PAX8, YTHDF2, BUB1, HAO1, SQSTM1, GH2, KATNIP, ARID3B, UBE2C, CTCF, PTPN7, FBXO46, SEMA4A, ANGPTL3, KDM3B, RSF1, NSD1, PLAG1, DHX8, DAG1,
HSPA2, C6, IRGQ, KHDRBS1, CDK14, SMARCA4, IRAG2, LRRC47, RESF1, CCNI, ADIPOR2, NBR1, VPS39, DHX9, SELL, MIER2, CNOT6, SLCO1B1, CCT3, MASP2, TRAK2, TRIP12, BTF3P11, ASCL3, CMAHP,
RBM5, RAF1, INPPL1, HMGB1, SETX, LAT2, WDR26, CLEC1B, ELF1, DPF2, ELMO1, API5, POLDIP3, NPC1, KIFAP3, CPSF7, LRRC8D, NIPBL, LTA, ADH1A, SRPRA, PHF8, FBXO42, DHX16, SPDEF,
PRPF8, SYBU, BRD2, KDM4A, SON, RNPEP, TESPA1, RBM10, SUGP2, NSD3, PRUNE1, CYTH2, TMEM39B, OVGP1, P2RX7, CHD8, MLEC, ROCK1, HERC1, POSTN, PLPP1, C6orf62, SLAMF1, PMPCA, SEC63,
PIK3CB, MSL2, FOXA2, C8B, DAZL, NISCH, LRRC8B, DYNC1H1, NBPF10, PEX6, CYTIP, RBM14, TYK2, AMOTL2, CCR2, DDX41, SMARCA5, CALB1, SLC9A8, TSHB, RNF6, ZNF106, ERCC6L, PTK2B, PRSS23,
RASGRP3, RPL3, NXF3, ATP2C1, ZBTB40, ABCB6, MAP4K1, NUMA1, EIF4G1, PCSK2, ECPAS, SP4, ADNP, SRSF4, POU5F1B, TOB2, VSNL1, AMBRA1, CD19, AGTR1, ABCF1, DDB1, NCOA3, ST7, YTHDC1,
DPYS, CCDC81, SAFB2, NUP62

Decreased expression (217):
KLHL23, NOC3L, SH3TC1, PNLIPRP2, HEATR3, KRT33A, SEC61A2, BLVRA, SYNJ2BP, SLCO1C1, TRMT61B, COX11, MPG, HEMK2, SDHAF3, PRMT3, RAB40AL, RNF170, PMS1, STK32B, SLC49A3, PPY2P, BMPR1A, DCTPP1, AMD1,
H2AC8, QTGAL, IGF2BP3, CRIP1, GUF1, AMDHD2, UQCR10, CRIP2, TBC1D19, RAB5IF, SLC25A12, ARSF, MPV17, CARHSP1, H1-0, ADSL, DGUOK, RPP40, ROBO3, PYGO1, NTAN1, UQCRC2, ICAM2, RAMP1, ACOX3,
SI, GPR20, RAB29, ORMDL2, COA1, CD52, TIMM8A, RPL23AP7, SSBP2, UQCRQ, SLC15A1, NFE2L2, OXLD1, PEX26, DUS4L, ADAMTSL2, PAX6, SLC5A1, UBA3, SNX24, B3GALNT1, FJX1, DERA, COX5B, PACSIN3,
POLE2, SLC35E3, ERH, PROM1, GLIPR1, CDH10, RPS6KA1, HMOX2, HPCAL1, ATRAID, ARL5A, TSEN2, PPIC, SLC6A4, KLF5, MRPS11, RAD51B, SPAG16, RXYLT1, BBS10, SKIC8, PNMA2, LY6H, HIBCH, CASP8,
CCNC, DDA1, ITGAE, ESRRB, CEP290, TMEM186, NAALADL1, DCAF17, STON1, GPR85, CACNA1G, CMC2, PSMC3IP, TOM1L1, HTR7P1, NDUFB3, KRT37, TIMM8B, IL17RC, KLF3-AS1, PSPH, SNRPB, BCAP29, ANTKMT, SEPTIN10,
ITPKA, ACE, HADHA, CRACDL, ARL14, CYBRD1, ZNF593, SLC35A3, SCNN1B, PUS7, TIPIN, DNTT, NR2F6, HTR7, ORC4, CYB5A, VIL1, COX7C, RPGRIP1L, KRT3, SLC13A2, HYAL2, TWNK, UBL4A, LGALS1,
LGI1, PLA2G5, CRY1, EXOG, CCDC82, PNMT, EDN3, SP110, RABEPK, NCK2, NUP37, TEX13A, GINS2, RNFT2, XYLB, RNASEH1, SNHG20, TRPM8, RTL8C, MANSC1, TNFAIP2, DIO2, FER, CDA, DPEP2,
NFU1, GNG10, ATP5MC3, KIN, PHYH, NME7, PWP1, MAGEB1, CENPQ, TMEM165, LITAF, OSGEPL1, ZNF484, ACADS, CLDN15, MFAP4, EMC8, THNSL1, PEX3, GDNF, ZIC1, PLA2G4A, SLC26A3, CPLX2, FABP5,
EDN1, CTRB2, METTL8, GCG, ATF1, TRMU, HS3ST2, MLH3, CENPX, COQ9, MTERF3, GNB1L, MSRB1, GPD1, ABCG2, COQ8B, CHCHD3
